Organism: Homo sapiens
Source: Enrichr library Sciplex Drug Perturbation Signatures 2025
Set type: genes differentially expressed after treatment with a drug or compound
Resource: https://jaspar.elixir.no/

Up-regulated or higher (500):
CCNY, UBE2K, CUL3, SDCCAG8, SERPINE1, ALDH1A1, MACROD2, ZSWIM5, GOLM1, ASPH, SHLD2, ZSWIM7, ARHGAP26, LRP6, TACC1, POLDIP3, ATF7IP2, PAWR, SMOC1, MGLL, USP40, PTPN9, FGL1, ADGRG6, RAB11FIP1,
RPL37A, BAIAP2L1, DUSP4, WWOX, CLIP2, NIPBL, CADM2, SMIM14, PCDH9, SNX25, AMIGO2, SLC5A11, CDC42BPB, SRPK2, RAPH1, DOP1A, CLIP4, BAZ2B, NEDD4, FBXO28, ABCC4, FNDC3B, GPCPD1, ESYT2, UGDH,
PTK2B, RALGAPA1, SH3KBP1, SETBP1, LIMA1, TCP11L2, FOXO1, TCP11L1, ZFX, PLCB1, CNNM1, ETF1, SREBF2, CAPN8, RBM6, RAB1A, PCNX4, MAP7, VPS13D, RNF145, BMPR1A, DHX32, KLF5, PXDN, AGFG1,
CYTH1, RFX3, SEMA3C, ATXN2, USP53, ANXA4, ANAPC16, ZFC3H1, PRKN, TET3, SPECC1, POC1B, IFT43, ZC3H13, LRP10, LRRFIP2, RNF217, LTBP1, FCGBP, ARHGAP18, SPRED2, CRY1, ST3GAL6, NCOA6, NUAK1,
UACA, SLC2A13, PDSS2, CEP350, GPX2, CDK19, OLFM2, BLVRB, IRAK2, IL1R1, RIOK3, ABCG1, MCL1, ARIH1, IER3, DPYSL2, SPIRE1, ARFGEF1, S100PBP, GPRC5A, PRKRA, EPB41, GLS2, ATXN1, PDE8A,
RSRC1, NCK1, FOSL2, ARHGEF12, PCSK5, HSD17B14, CYSTM1, TM4SF20, NUMB, NSD3, TXNRD1, SYNJ2, RHEB, TPD52L1, FNDC3A, ATRAID, AK1, EPC1, ATP1B3, ACVR1B, NOSTRIN, TAC4, FAM177A1, NCEH1, DNMBP,
ZCCHC7, MBNL1, ASH1L, BMERB1, LRMDA, PTPRK, HERC4, SCD, VASP, EPS8, AKAP12, SORT1, ITFG1, RTN4, FAF2, TRIM37, DSCAM, HLA-E, FGD6, PHC3, PCED1B, DCP1A, ANO6, TAOK3, LTBR,
CNTNAP3, AKR1C1, CTBP2, PCK2, ZMYM2, ANKMY1, MBD5, ENOSF1, GRAMD1B, RBM39, NINL, CALD1, PLD3, LTAP1, AGO3, VPS13B, PLA2R1, EGFR, STAT5B, RBM15, UTRN, CARS1, KPNA1, PTGS2, CASD1,
ARID2, TBC1D17, SLC25A37, CD58, BMPR1B, USP49, LPP, PCSK6, TRIO, SOS1, SLC20A1, CHORDC1, ABCC1, JARID2, UTY, PIGU, TNPO3, MAP4K3, BNIP2, WDR41, ITGB5, FNBP1, CFDP1, BCAS3, CCNT1,
MAML3, G3BP2, UBE3A, CHGB, KLF7, FHIT, ALPK2, USP34, NEMF, MAPK8, BBS4, FBXL17, PSME4, WDR59, GSK3B, VSIG10, HIF1A, ITPA, PMEPA1, FBXO34, COP1, MUC13, SUPT6H, GRAMD1A, GCLM,
ARHGEF28, LRBA, COG5, TMEM156, SERINC3, BPTF, H2AC6, BBS9, MAGI2, OSGIN2, TNFRSF1A, RAB11FIP3, LITAF, PLPP3, VEZT, TMEM135, LCOR, ECE1, SYTL2, BICDL1, FXYD2, AATF, CNKSR3, SLC5A3, KIAA1671,
DLG1, CDH17, ERC2, NR3C1, DHRS3, WDR45B, ATP1B1, TBC1D8, TBC1D23, PTPRJ, SUPT3H, NCOA2, METTL16, PERP, RERE, REV3L, PSAT1, LOXL2, ZNF33B, CACNA1D, RREB1, DIAPH2, PROC, SLC25A16, XIAP,
TFPI, AARS1, TGFBR3, SUSD1, AMN1, N4BP2L2, PHLPP1, PEDS1, MAP2K4, XRN1, SEC11A, TGFB2, STK38, TNFSF15, SPTBN1, SLC35B4, DRAM1, HSPA4, TOM1L2, LMCD1, CBL, DDX60L, AKR1B1, RERG, BCAT2,
SEC24B, CTCF, ZKSCAN1, RICTOR, PHYKPL, ERBIN, PAQR5, TNRC18, ANKS1B, ANK3, DENND1A, CP, SEC13, PRKCSH, CCDC91, KLHL5, APTX, RDH10, GCNT3, TYW1, CST1, UBC, THSD7A, NUP98, GDF15,
DENND1B, KANK1, ZZEF1, GPAT3, ZBTB1, JMJD1C, SLC25A21, HEATR5A, ROCK2, ZFAND3, ZFP36L1, ANKRD11, XPNPEP3, SOS2, PTPN4, CRTC3, PREPL, ABCC3, TESC, ZNF644, RSPO3, MTHFD1L, EXOC6B, INTS2, NR1D2,
NAPEPLD, TACC2, KLHL20, PLOD2, TGFBI, COL4A4, NFIB, MAP3K5, XPOT, CPEB2, AOPEP, LPGAT1, PLCXD3, ITGAV, SNX27, PACS1, AKT3, INO80D, CREBRF, ZFYVE9, NPLOC4, BCL2L1, CAPN2, SPAG9, FMNL2,
MIDEAS, LURAP1L, GALM, ZNF609, WDFY2, TMC7, CPLANE1, OPHN1, GNE, AGFG2, DAPK1, ARFGEF2, MAP3K2, CNOT1, PNPLA6, SIRT1, EGLN1, NTS, MKLN1, NPAS2, LHFPL2, PLPP1, MYCBP2, ZZZ3, SAMD4A,
CNTNAP3B, ITCH, HIP1, TRAF3, KHDC4, B3GALNT2, KCNT2, SMOX, COL4A3, USP36, NUP160, MDM2, SLC4A7, DHX34, ERN1, RRP12, ERC1, LLGL2, GCC2, CUX1, EFNA5, EPHX1, NCOR1, FAM107B, WDPCP,
PTPN12, AFF1, ELL2, SEC31A, SYT1, TATDN3, SQSTM1, NTN4, DCAF10, PPARG, SLTM, DDX17, TBC1D14, MGA, TMBIM6, INTS6, NSRP1, SNTB1, ARHGAP5, ALDH3A2, PLA2G4A, AFDN, PCDHB16, MYOF, NDUFS1,
KLF6, GAB2, CTSL, ECHDC2, TTC39B, STAT3, CNTN1, SRP54, BCLAF3, RNF111, PLSCR4, BIRC6, APP, TNPO1, YWHAG, LIPH, COMMD1, CWC25, SLC38A2, VPS54, ANKLE2, P2RX4, VIRMA, NRG1, SFTPA2

Down-regulated or lower (500):
TUBA1B, AGR2, PRDX1, LARGE1, EIF5B, AP1S3, UBE2H, EIPR1, ASAP1, THADA, TUBB, MAP2K5, VPS35, ANP32A, CNOT4, PCCA, FLNB, UBB, STAG2, ACLY, ABL1, USP32, GPR39, CA12, IPO7,
SMAD2, SMYD3, RPTOR, TP53, CSE1L, AGAP1, MAP3K21, BAZ2A, RNF43, IGSF11, CENPP, SUCLG1, RPS8, PPM1B, ST3GAL3, GPATCH1, UBE2D2, AKR1C2, CPLX2, EIF3K, INPP4B, FTL, EHBP1, SCARB1, SPPL3,
GRB2, PPP4R3B, CHCHD3, DENND4C, SPTLC2, STRBP, PDE4B, MLLT10, COX5B, EIF2B3, CEP128, ANXA2, EPHA6, CENPF, MLEC, CLDN2, DIAPH1, FAM222B, FAM13B, PHIP, PHGDH, LOC112694756, PAPOLA, SLC39A11, TMC5,
STX8, SELENOI, ARHGAP35, RACK1, MELK, HSP90AB1, RPL23, FTO, KIF18B, KDELR1, DGKD, ASXL1, CSNK1A1, TPI1, ATXN7L1, RBPMS, TUBB4B, NCOA1, HIBADH, HNRNPD, RPL30, UNC13B, MTUS1, TKT, ANP32B,
PLEKHA6, ENO1, VIM, DIP2B, MAP4, AKR1C3, AKAP13, VPS72, CMSS1, APRT, BIRC5, TPM3, CDKAL1, RPS6, PAFAH1B2, PDIA4, YWHAQ, CCT3, PTGES2, COMMD10, TTC3, PTAR1, SLC25A12, CHST11, JAK1,
RAD51B, IGFBP4, HNRNPR, EMP2, CALU, TAGLN2, RPL13A, MYLK, PLD5, RPLP0, RPL8, BRD4, PPIB, TM4SF4, NCAPD3, TTC28, GNPDA1, NF1, SGCD, VCAN, PRRC2C, GNB1, IGF1R, SEC63, NTRK3,
SCAF11, LGR4, ATP9B, SRGAP2, ATG7, RNFT2, CACNA2D1, MAP3K20, PALLD, YY1, USP37, ACAP2, ATRX, POLA1, RPS19, TFCP2, KRT81, MRPS18B, CADM1, RAD23B, PPHLN1, GABRB3, HSP90B1, ST6GAL2, PTPRM,
DIS3L, PPM1G, PBX1, UBL4A, TOMM70, TGOLN2, NUCKS1, GATAD2B, KRT19, PRIM2, ATAD5, ZRANB3, SH3RF1, WDHD1, CAMSAP2, MSI2, CCNI, PSMF1, MED13, GPS2, FANCI, HDLBP, SIN3A, GULP1, AAK1,
CEP112, KRT8, RCOR3, CSGALNACT1, PDE3A, HMGCS1, SCAI, ITGA3, NPM1, TPX2, DOCK1, SLC25A13, PARD3, MRPL13, MKI67, TJP1, SSR2, ACTN4, EEF1D, TENT4A, SERPINA2, MYO1E, TANC2, PLCH1, KIF14,
PIBF1, DLG5, ZNRF3, S100A10, STK32B, PUM3, SNRNP200, EML4, MPRIP, IQGAP1, PLEC, TEAD1, TIMELESS, GRIN2D, PM20D1, CLINT1, RPL11, PRKDC, CLASP2, GON4L, VDAC2, SMC4, ZNF106, GDI2, SIPA1L3,
RESF1, DKK1, SLC2A3, UBA2, PLOD1, ARHGDIA, RSU1, RPL19, UBE2I, RPS5, DNM2, BRI3BP, UBE2E1, ROBO1, CALM1, AKR1B10, STAT6, MMS22L, KPNB1, NCOA3, ALDH3A1, ZNF638, GFPT1, PDPR, PDE4D,
MED13L, SHARPIN, ACTG1, NRP1, LPAR1, TAF1, TRIM28, BRCA1, PRC1, RBMS1, TCF12, SLC30A6, HNF1A, WWC1, HGSNAT, ZNF367, FTH1, CCT2, USP6NL, MYO19, VOPP1, CD81, COX8A, PDE10A, EIF3A,
TXN2, RSL1D1, PTER, SVIL, SCAF8, NUMBL, WIPF1, COG8, SNRPB, CGGBP1, LMTK2, STIL, FAM13A, SYNGAP1, METTL15, PTGES3, SRBD1, GPC6, RAB10, RNASE12, MRTFA, RHOBTB1, BRIP1, TTC7A, RRBP1,
SLX4IP, SMARCA5, GNAQ, SIL1, CD63, PRMT3, ZFHX3, SLC1A5, SLC3A2, MACF1, FZR1, NOL9, SF3B3, SLC7A11, RPS12, NRCAM, YWHAE, UBR5, UBE2E2, SPIDR, P4HB, SHANK2, DNM1, BSG, RSF1,
RPS27A, FBXL18, SBF2, NEDD4L, LONP2, PTMS, NOP56, CPEB4, MEIS2, NAP1L1, POTEF, SFPQ, CAPNS1, EXT1, BICD1, RNF213, TBX18, ECI1, SFMBT2, THSD4, DHTKD1, LIMCH1, DDX6, DNAJC11, LRP1B,
SMARCC1, RPS11, MAP3K13, GMDS, ANLN, RAB33B, ATP5MC1, MTHFD1, EEF2K, UBE2R2, COL4A5, DENND5B, CD46, NUAK2, CHD8, PPP6R3, RPS2, SLC12A2, TMSB10, RPN1, ANKRD28, ACACA, FANCA, CREB3L2, EIF4G1,
FBL, ZNF207, EEF2, EIF4B, RPLP2, WWC2, ELP4, MPG, TTC17, PHF3, WTAP, KAT6A, USP24, VPS53, FN1, AHNAK, MCM4, CD44, GAPDH, CATSPERB, GCLC, FAF1, HSPA5, PDLIM5, DYNC1H1,
CCT6A, KRT18, PBX3, CCND1, NCKAP5, MYO10, IGF2BP2, FOCAD, RBMX, TCF7L2, KNTC1, H2AZ2, ENSA, GCN1, POLR2L, ACBD6, MINK1, RPLP1, RBFOX2, TAOK1, YWHAB, KIF3B, MUC5AC, GLIS3, IMMP2L,
PKM, ALDH7A1, MORC4, HEXA, KIF13B, NRDC, PRPF8, RAD18, RPL7, ABTB3, TOP2A, IGFBP3, ASPM, VMP1, NUDC, CTDSPL2, HSPD1, FADS2, MGST1, MICAL3, RPL18, TMEM65, DDOST, MLLT3, RBL1,
RPS7, SRGAP1, MIS18BP1, SND1, SCAPER, GSE1, TMTC2, ARHGAP21, UBE2G1, RANBP17, SENP6, PRKCA, LRRK1, UBAP2, TRAPPC9, PRR11, ATAD1, HSP90AA1, NRF1, SEZ6L2, KYNU, CSNK2A2, EIF3B, CLPTM1, TPR

Gene list: A549 ITSA-1 1ΜM 72H
